enilconazole-3139
Homo sapiens, Harmonizome dataset CMAP Signatures of Differentially Expressed Genes for Small Molecules

Set type: small molecule perturbation
Association: gene-small molecule associations by differential expression of gene following small molecule perturbation
Measurement: gene expression by microarray

Increased expression (98):
ACSBG1, AFDN, AKAP5, ALDH1B1, ALDH4A1, AMPH, ATF6B, BMERB1, BPI, BTF3P11, C11orf16, CACNB1, CFAP45, CLCN7, CNGA1, COL10A1, COL5A2, COXFA4L2, CPN2, CREM, CYB5R2, CYP2E1, DCT, DDX6, DEPTOR,
DGAT1, ENG, EYA3, FAAH, FAM149A, FBXL7, FBXO31, FGB, GNG4, GPR85, HCG4, HLA-F, HOXA10, IGFBP3, INHBC, INO80B, JAG1, KDM5B, KDM8, KIAA1654, LENEP, MID1, MLLT10, MLXIPL, MYBPC3,
NCS1, NDST1, NPHS2, NTSR1, OLFM1, OMG, OR2F1, PATZ1, PCSK6, PDE4C, PGAM2, PHF8, PLA2G3, PLEKHF1, PLPP3, PON3, PPT2, QTRT1, RBPMS, RCN3, RECQL5, RHBDF2, RPGRIP1L, RPL10, RTL8A,
SBNO2, SEZ6L2, SH3GL3, SLC67A1-AS, SMARCA2, SOCS2, SORBS3, SOX12, SPHK2, SRD5A2, SULT4A1, TICAM1, TJP3, TNK1, TPMT, TSC22D2, TTLL7, TYMP, UCP1, UNC45A, ZNF276, ZNF407, ZNF518A

Decreased expression (99):
- AAAS (aladin WD repeat nucleoporin)
- ABHD14A (abhydrolase domain containing 14A)
- ARG1 (arginase 1)
- ARHGEF1 (Rho guanine nucleotide exchange factor 1)
- B4GALT2 (beta-1,4-galactosyltransferase 2)
- BAMBI (BMP and activin membrane bound inhibitor)
- BTBD2 (BTB domain containing 2)
- C1orf159 (chromosome 1 open reading frame 159)
- CA5BP1 (carbonic anhydrase 5B pseudogene 1)
- CD151 (CD151 molecule (Raph blood group))
- CD180 (CD180 molecule)
- CDCP1 (CUB domain containing protein 1)
- CHPF (chondroitin polymerizing factor)
- CLEC4E (C-type lectin domain family 4 member E)
- CNTLN (centlein)
- CNTN1 (contactin 1)
- CYP17A1 (cytochrome P450 family 17 subfamily A member 1)
- DNAJC1 (DnaJ heat shock protein family (Hsp40) member C1)
- DNMBP (dynamin binding protein)
- EPHA4 (EPH receptor A4)
- ERMAP (erythroblast membrane associated protein (Scianna blood group))
- EXOC6B (exocyst complex component 6B)
- FAM222B (family with sequence similarity 222 member B)
- FBXO46 (F-box protein 46)
- FGF9 (fibroblast growth factor 9)
- FKBP2 (FKBP prolyl isomerase 2)
- FKBP9 (FKBP prolyl isomerase 9)
- FOSB (FosB proto-oncogene, AP-1 transcription factor subunit)
- GAA (alpha glucosidase)
- GABRB2 (gamma-aminobutyric acid type A receptor subunit beta2)
- GEM (GTP binding protein overexpressed in skeletal muscle)
- GPR3 (G protein-coupled receptor 3)
- H1-5 (H1.5 linker histone, cluster member)
- H3C2 (H3 clustered histone 2)
- HCAR3 (hydroxycarboxylic acid receptor 3)
- IFT56 (intraflagellar transport 56)
- IGLV1-44 (immunoglobulin lambda variable 1-44)
- IL11RA (interleukin 11 receptor subunit alpha)
- IRX5 (iroquois homeobox 5)
- KANSL1L (KAT8 regulatory NSL complex subunit 1 like)
- KRT8P12 (keratin 8 pseudogene 12)
- LATS1 (large tumor suppressor kinase 1)
- LILRA6 (leukocyte immunoglobulin like receptor A6)
- LIMD2 (LIM domain containing 2)
- LINC00216 (long independently transcribed non-coding RNA 216)
- LOC100286895 (cell division cycle 27 homolog pseudogene)
- MED31 (mediator complex subunit 31)
- MLC1 (modulator of VRAC current 1)
- MLPH (melanophilin)
- MRNIP (MRN complex interacting protein)
- MRPL28 (mitochondrial ribosomal protein L28)
- MRPS18C (mitochondrial ribosomal protein S18C)
- MUM1
- NAA80 (N-alpha-acetyltransferase 80, NatH catalytic subunit)
- NFE2L3 (NFE2 like bZIP transcription factor 3)
- OXTR (oxytocin receptor)
- PDE12 (phosphodiesterase 12)
- PFKFB4 (6-phosphofructo-2-kinase/fructose-2,6-biphosphatase 4)
- PIM2 (Pim-2 proto-oncogene, serine/threonine kinase)
- PLA2G7 (phospholipase A2 group VII)
- PLCD1 (phospholipase C delta 1)
- PLCL1 (phospholipase C like 1 (inactive))
- PLOD1 (procollagen-lysine,2-oxoglutarate 5-dioxygenase 1)
- PNOC (prepronociceptin)
- POMGNT1 (protein O-linked mannose N-acetylglucosaminyltransferase 1 (beta 1,2-))
- RNF31 (ring finger protein 31)
- SALL2 (spalt like transcription factor 2)
- SCAMP4 (secretory carrier membrane protein 4)
- SCGB2A2 (secretoglobin family 2A member 2)
- SCML1 (Scm polycomb group protein like 1)
- SHPK (sedoheptulokinase)
- SLC10A3 (solute carrier family 10 member 3)
- SLC6A8 (solute carrier family 6 member 8)
- SPAG4 (sperm associated antigen 4)
- SPR (sepiapterin reductase)
- TAS2R4 (taste 2 receptor member 4)
- TGFBR3 (transforming growth factor beta receptor 3)
- TMEM212 (transmembrane protein 212)
- TOR4A (torsin family 4 member A)
- TRAF1 (TNF receptor associated factor 1)
- TRAIP (TRAF interacting protein)
- TRPS1 (transcriptional repressor GATA binding 1)
- TRPV1 (transient receptor potential cation channel subfamily V member 1)
- TSPAN13 (tetraspanin 13)
- TTC23 (tetratricopeptide repeat domain 23)
- TUBA3C (tubulin alpha 3c)
- TWSG1 (twisted gastrulation BMP signaling modulator 1)
- UBTD1 (ubiquitin domain containing 1)
- ULK1 (unc-51 like autophagy activating kinase 1)
- WNT16 (Wnt family member 16)
- ZBTB38 (zinc finger and BTB domain containing 38)
- ZC3H12A (zinc finger CCCH-type containing 12A)
- ZCCHC24 (zinc finger CCHC-type containing 24)
- ZFTA (zinc finger translocation associated)
- ZNF280B (zinc finger protein 280B)
- ZNF528 (zinc finger protein 528)
- ZNF574 (zinc finger protein 574)
- ZNF778 (zinc finger protein 778)
- ZNF85 (zinc finger protein 85)
